Gene list: SNCA
Species: Homo sapiens
Database: Harmonizome dataset LINCS L1000 CMAP CRISPR Knockout Consensus Signatures
Description: synuclein, alpha (non A4 component of amyloid precursor). Alpha-synuclein is a member of the synuclein family, which also includes beta- and gamma-synuclein. Synucleins are abundantly expressed in the brain and alpha- and beta-synuclein inhibit phospholipase D2 selectively. SNCA may serve to integrate presynaptic signaling and membrane trafficking. Defects in SNCA have been implicated in the pathogenesis of Parkinson disease. SNCA peptides are a major component of amyloid plaques in the brains of patients with Alzheimer's disease. Four alternatively spliced transcripts encoding two different isoforms have been identified for this gene. [provided by RefSeq, Mar 2009] (NCBI Entrez Gene Database, 6622)
Link: https://ncbi.nlm.nih.gov/gene/6622
Set type: gene perturbation
Association: gene-gene associations by differential expression of gene A following perturbation of gene B
Measurement: gene expression by L1000 assay

Increased expression (250):
CASP2, TACSTD2, S100A2, SPRR3, SERPINB5, CD40, ARHGAP29, KRT17, KRT14, ADIRF, EIF2S3, CA2, PPL, MGLL, RGCC, EIF5A, KRT6B, RGS5, SERPINB2, PRDX2, ADM, TBC1D9, SPRR1A, SPRR2B, KRT13,
CRABP2, GAPDH, MCL1, SPRR1B, BST2, GOLGA8A, TMEM45A, S100A8, DNAJA3, CAV2, MAP7, DSG3, MYO1B, ECHDC3, FLT1, KRT8, SLC39A6, RND3, TFDP1, ACAT2, SEPTIN10, RAPGEF5, IL1RN, KRT5, LAMB3,
TXN, CALML3, MPZL2, PNN, EZR, HOXC6, CA12, KRT23, KRT19, SERPING1, DUSP11, RARRES2, GJA1, MID1IP1, CSTA, PTPN13, HOPX, RAB25, KLK10, SCD5, KRT6A, DCPH1, DOCK9, SRSF1, UBA6,
KLF6, PALLD, IVL, CCNL2, ACKR3, WSB1, SDC4, TP63, SCARB2, NEAT1, TRAM1, PIK3C2B, ITGA6, LSM5, LIMCH1, CYB5A, OGT, LIMA1, HACD3, LHFPL6, FLRT3, GAS1, PRNP, ASPH, FUBP1,
PCDH17, HEATR1, RTN2, KRT18, DLG1, RHCG, SLC31A2, GSTA1, NBPF10, CXCL14, ANXA10, COXFA4L2, TRIM29, DUSP5, HNRNPL, ADGRG6, AHNAK, NKTR, SDC2, SFN, DDX21, CHMP5, SEMA3F, PNISR, STOM,
RIN2, FYN, ACSL1, EIF4G1, MCM2, TMPRSS11D, THBS2, PERP, SPINK2, KRT16, SLC43A3, BCAR3, L1CAM, PDZK1, KRT7, TSPAN13, WNT5A, EHD3, BGN, TMEM204, ANKS1B, CDH3, INSR, AREG, FOXF1,
SS18, SERPINB3, CLDND1, AZGP1, CTSC, CXADR, DEFB1, TGM1, GUSBP3, TRIM22, WEE1, IRS1, FSTL1, FCN3, CYP27B1, KLK7, PCLAF, MAFB, GTF2I, PXDN, CITED2, RHOD, EXOC5, B3GNT2, NVL,
CYP2C18, LYPD3, ADGRF5, CAVIN3, MSN, ARAP3, DUOX1, RBM34, NELL1, CRYBG1, TBX3, RAD23B, ARHGDIB, VAMP8, SELENOP, ASAP1, CSRP2, MMP1, CLDN1, CHSY1, LUM, EMC2, ANXA1, OPHN1, STAT6,
FUT1, SLPI, SERINC1, PDZD2, ZDHHC6, PLAU, ADCY9, DHCR24, SFTPC, NHERF1, TBL1XR1, HNRNPA1, ADGRL2, MLLT10, MN1, G0S2, TFAP2C, PFDN4, NEMP1, PFKFB3, CNTN1, CAV1, SGK1, BHMT2, TPD52,
CLCA2, ATP6V1G1, NUP85, MSL1, ETS2, IL36G, DNMT1, YIPF5, SERPINB1, CD164, PHLDA1, CALD1, CYB5R2, PRPF3, TFRC, EFNA1, CTSA, SERPINB4, CNIH4, ALDH1A3, PEX3, DUSP7, TPBG, FBN2, PSCA

Decreased expression (248):
TIMM22, DLK1, LTF, USP7, PRKCA, TGFBI, PCP4, CYP1B1, CASP10, FABP7, OLFM4, GNAS, CSGALNACT1, FOXG1, CHKB, RUBCNL, CLDN3, PLEKHB1, FCGBP, CLCA1, MLF1, ATP8A1, SCRG1, EPHB2, SLC26A3,
FAM171A1, LCN2, GPM6B, GFAP, LGR5, PLP1, PADI2, FABP1, STK38L, PUF60, DEFA5, MARCKSL1, SCN3A, PRUNE2, HSPA2, ZIC1, PRAME, TMEM158, CDC20, PITX3, PIP5K1B, RELB, NFATC3, LEFTY1, APOD,
SERPINF1, UCHL1, REG3A, PENK, TNFRSF17, CD8A, TLR7, S100B, MICAL2, ALDH1A2, GALNT1, AGR2, ODC1, P2RY14, ITM2C, SRPX, PCSK1N, PFN2, TPSAB1, GAP43, PMP2, HOMER1, CEMIP, MPP1, NPC2,
DEFA6, GPM6A, MXRA7, CDH17, KRT81, TCEAL2, DNMT3A, ZG16, SI, WT1, BAMBI, ENO2, GMPR, SATB2, TRAT1, ITK, AOC1, PKIG, DIRAS3, POU2AF1, PNMA8A, MGAT4A, NIBAN1, LCK, NRCAM,
CCNB1, MAD1L1, GPRC5B, ATP6V0E2, GYG1, PTP4A2, CD7, TEAD4, SPINK4, MDK, MUC2, EMX2, MYB, H2AX, SH3BGR, NEDD9, POLG2, TFDP2, UBE2S, STAT4, CX3CR1, ANK2, MYCL, PROM1, ACTA1,
CXCL3, SLC15A2, GREB1, SIDT1, PID1, GNG7, SOX10, MFAP3L, GIMAP6, SELL, CLGN, CD1E, RNASET2, CD2, TMC5, SYT11, LDLRAD4, SLC39A4, DEPTOR, CORO1A, CYBA, CYFIP2, CDH2, ASCL1, NUDT4,
DOK5, CEACAM8, SLC5A6, ABCC4, RGS10, ALOX5, ENC1, PCSK1, QPCT, AKR1C3, RNF144A, MSX1, ICAM2, PTK2, AQP4, CLDN8, GALNT10, TSPAN7, FCN1, CKAP4, QPRT, MT1F, H1-10, TAC1, ECI2,
NME4, OTULINL, KRT20, NAP1L3, LDB3, TAPBP, TFPT, ANO10, RALY, MAP9, PNOC, TOX, SCGB1D2, MAGEA3, BIN2, SLN, UGT2B17, BIN1, RRAS2, CTSK, CHI3L2, ORC5, TCEAL1, ZNF518A, IFI35,
SPOCK1, EGR1, HPGDS, CHFR, OLFML3, RTN1, HS2ST1, NSL1, GRIA2, RNFT2, BBOF1, MAGED1, GAS2, ABAT, KIFAP3, IFITM1, IGFBP1, FYB1, IL27RA, LEF1, EGR3, CHPT1, CD4, SLC22A3, SPOCK2,
MAMLD1, DRC9, MAL, ASPSCR1, CSRP3, CAPNS1, LAGE3, PLA2G2A, SRPK2, CAPN3, CEACAM7, PTTG1, SETMAR, AP1S2, SNX11, RNF43, PCCA, WSB2, PLOD2, DYNC1I1, CTNNA2, GNAO1, EFHC2
